Silenced gene: TTC21B
Species: Homo sapiens
Database: CM4AI KOLF21J CRISPRi Gene Perturbation Atlas, Harmonizome

Up-regulated genes (246):
ABCA13, ABCG4, ACMSD, ACOT1, ACTRT3, ADCY4, ADCYAP1R1, ADGRF4, ADGRV1, AGBL4, AHCY, AJAP1, AMIGO3, APOL3, AQP3, ARR3, ASIC4, ASNS, ATXN2L, AVP, BCL2L15, BRME1, C10orf90, C18orf63, C1QL2,
C8orf48, C9, CA6, CABP4, CACNG1, CALD1, CAMKV, CAPN9, CATSPER3, CCDC17, CCDC27, CCL25, CCNA2, CCR6, CD300A, CD34, CD5, CD79A, CD8A, CDH10, CDH26, CDH5, CFAP45, CHI3L2, CHRM1,
CIB4, CLEC14A, CMA1, CNGB1, CNR2, COL3A1, COL7A1, COX8C, COXFA4L2, COXFA4L3, CSDC2, CSGALNACT2, CTAGE1, CTSE, CTXN2, CXCR2, CYP26B1, DEAF1, DHH, DNAJB13, DOLPP1, DOP1B, DRD3, DRP2, EDRF1,
EFCC1, ELMO3, ELOA2, EPHA3, ERMN, FABP5, FAM151A, FAM3C, FGF16, FGFBP3, FOXD1, FPR1, FRAT1, FRK, GAL3ST2, GCM1, GCM2, GDF5, GDF6, GJA10, GJA9, GJB3, GJD3, GLOD5, GOLGA8H,
GOLGA8O, GPR62, GPR78, GPR87, GREM1, GREP1, GRM6, GSE1, GSTT2, H2AC15, HBA2, HLA-DMB, HMGN5, HOPX, IL19, IL21R, IL2RA, IL36R, IRAG2, IRF8, ISL1, ITPRID1, JRKL, KASH5, KCNA6,
KCNK9, KCNN4, KCNT1, KLHL1, KLHL33, KLK3, KRT18, LAMA3, LDLRAD1, LGI1, LMX1A, LPO, MACIR, MAGEB17, MAOA, MC5R, MED22, MEIOB, MILR1, MINDY4B, MPP4, MPZL2, MSANTD1, MSC, MTMR2,
NANOS2, NDN, NEB, NKTR, NKX2-6, NMUR2, NPIPB7, NPPA, NT5C3B, NUP160, NWD1, NYAP1, OR52I2, OR5AU1, OR7C1, OR8D4, OSR1, PAIP1, PARP15, PCK1, PDZD9, PKHD1L1, PLAC8, PLEKHA1, PRAM1,
PRND, PROZ, PSORS1C1, PTGDR2, REEP5, RIN1, ROPN1L, RPEL1, SCFD1, SDF2L1, SEMA3C, SEPTIN9, SERPINA11, SERPINB11, SFTPD, SFXN3, SH2D6, SLC13A2, SLC16A11, SLC16A4, SLC39A1, SMIM22, SMIM38, SMPD1, SPATA31H1,
SPMIP8, STAR, STARD6, SYCE3, SYT15, TAS2R42, TBC1D26, TDP2, TEX19, THEM5, TIMD4, TMEM100, TMEM151A, TMEM176A, TMEM191C, TMEM219, TMTC3, TNFRSF21, TNFRSF6B, TNRC6C, TOMM20L, TPCN1, TPTE2, TRPV6, TSPAN3,
TTC9B, TUFM, UGT1A7, UNC93A, UPK3A, URM1, USO1, VKORC1L1, VWA3A, WBP2NL, XCL1, XKR3, ZBTB16, ZC3H12D, ZFYVE9, ZNF285, ZNF688, ZNF705D, ZNF782, ZNF831, ZNF98
